Gene set: CPD002 PC3 6H-levetiracetam-10.0
Species: Homo sapiens
Database: Enrichr library LINCS L1000 Chem Pert
Set type: genes differentially expressed after treatment with a drug or compound
Resource: https://clue.io/

Up-regulated or higher (36):
- ADCK2 (aarF domain containing kinase 2)
- ARL6IP1 (ARL6 interacting reticulophagy regulator 1)
- BNIP3 (BCL2 interacting protein 3)
- CRK (CRK proto-oncogene, adaptor protein)
- CUL9 (cullin 9)
- CYP2A7 (cytochrome P450 family 2 subfamily A member 7)
- DTNA (dystrobrevin alpha)
- ECPAS (Ecm29 proteasome adaptor and scaffold)
- EGF (epidermal growth factor)
- FGA (fibrinogen alpha chain)
- FOXC2 (forkhead box C2)
- G3BP1 (G3BP stress granule assembly factor 1)
- GOSR1 (golgi SNAP receptor complex member 1)
- GZMB (granzyme B)
- HAVCR1 (hepatitis A virus cellular receptor 1)
- HTR5A (5-hydroxytryptamine receptor 5A)
- ID4 (inhibitor of DNA binding 4)
- IGF2R (insulin like growth factor 2 receptor)
- ITGA5 (integrin subunit alpha 5)
- ITGA6 (integrin subunit alpha 6)
- KAT7 (lysine acetyltransferase 7)
- LHCGR (luteinizing hormone/choriogonadotropin receptor)
- MBNL1 (muscleblind like splicing regulator 1)
- NOTCH2 (notch receptor 2)
- NPAS2 (neuronal PAS domain protein 2)
- NQO2 (N-ribosyldihydronicotinamide:quinone dehydrogenase 2)
- OPN3 (opsin 3)
- PI3 (peptidase inhibitor 3)
- PPCDC (phosphopantothenoylcysteine decarboxylase)
- PSMA2 (proteasome 20S subunit alpha 2)
- RRBP1 (ribosome binding protein 1)
- RRN3P1 (RRN3 pseudogene 1)
- TAF6 (TATA-box binding protein associated factor 6)
- TMEM230 (transmembrane protein 230)
- TXNRD1 (thioredoxin reductase 1)
- WASHC3 (WASH complex subunit 3)

Down-regulated or lower (48):
- ABHD2 (abhydrolase domain containing 2, acylglycerol lipase)
- ACAA2 (acetyl-CoA acyltransferase 2)
- ACTL7A (actin like 7A)
- AGRN (agrin)
- ANKRD2 (ankyrin repeat domain 2)
- ANXA2P1 (annexin A2 pseudogene 1)
- ANXA2P2 (annexin A2 pseudogene 2)
- AP1M2 (adaptor related protein complex 1 subunit mu 2)
- APRT (adenine phosphoribosyltransferase)
- AQP1 (aquaporin 1 (Colton blood group))
- ARID3B (AT-rich interaction domain 3B)
- ASGR2 (asialoglycoprotein receptor 2)
- ATF5 (activating transcription factor 5)
- ATF7IP (activating transcription factor 7 interacting protein)
- BBX (BBX high mobility group box domain containing)
- BCL6 (BCL6 transcription repressor)
- BRCA2 (BRCA2 DNA repair associated)
- BTRC (beta-transducin repeat containing E3 ubiquitin protein ligase)
- CAPN10 (calpain 10)
- CASP1 (caspase 1)
- CCDC33 (coiled-coil domain containing 33)
- CEP290 (centrosomal protein 290)
- COMT (catechol-O-methyltransferase)
- COPE (coat protein complex I subunit epsilon)
- COPZ1 (coat protein complex I subunit zeta 1)
- CRY2 (cryptochrome circadian regulator 2)
- CUL4B (cullin 4B)
- DRD3 (dopamine receptor D3)
- E2F4 (E2F transcription factor 4)
- GABBR1 (gamma-aminobutyric acid type B receptor subunit 1)
- GNA14 (G protein subunit alpha 14)
- GP2 (glycoprotein 2)
- H4C4 (H4 clustered histone 4)
- HDC (histidine decarboxylase)
- HESX1 (HESX homeobox 1)
- HNRNPH2 (heterogeneous nuclear ribonucleoprotein H2)
- IGFBP1 (insulin like growth factor binding protein 1)
- KCNJ12 (potassium inwardly rectifying channel subfamily J member 12)
- LYN (LYN proto-oncogene, Src family tyrosine kinase)
- MAPK13 (mitogen-activated protein kinase 13)
- MTCL1 (microtubule crosslinking factor 1)
- NISCH (nischarin)
- PIN1 (peptidylprolyl cis/trans isomerase, NIMA-interacting 1)
- PPP2R3C (protein phosphatase 2 regulatory subunit B''gamma)
- REX1BD (required for excision 1-B domain containing)
- RRN3 (RNA polymerase I transcription factor RRN3)
- ZNF10 (zinc finger protein 10)
- ZNF287 (zinc finger protein 287)
